Set: CPC016 SKB 24H-ro 31-8220 mesylate-10.0
Species: Homo sapiens
Database: Enrichr library LINCS L1000 Chem Pert
Set type: genes differentially expressed after treatment with a drug or compound
Resource: https://clue.io/

Up-regulated or higher (99):
- ADRA1A (adrenoceptor alpha 1A)
- ADRB1 (adrenoceptor beta 1)
- AHCYL2 (adenosylhomocysteinase like 2)
- ALOX5AP (arachidonate 5-lipoxygenase activating protein)
- ALPL (alkaline phosphatase, biomineralization associated)
- ANXA2P3 (annexin A2 pseudogene 3)
- APAF1 (apoptotic peptidase activating factor 1)
- ASS1 (argininosuccinate synthase 1)
- ATP2A3 (ATPase sarcoplasmic/endoplasmic reticulum Ca2+ transporting 3)
- ATP2B1 (ATPase plasma membrane Ca2+ transporting 1)
- ATXN2L (ataxin 2 like)
- BBIP1 (BBSome interacting protein 1)
- BRD3OS (BRD3 opposite strand)
- CALU (calumenin)
- CBLB (Cbl proto-oncogene B)
- CCDC92 (coiled-coil domain containing 92)
- CCND2 (cyclin D2)
- CD84 (CD84 molecule)
- CDC14B (cell division cycle 14B)
- CDK19 (cyclin dependent kinase 19)
- CLCNKB (chloride voltage-gated channel Kb)
- CLN8 (CLN8 transmembrane ER and ERGIC protein)
- CLOCK (clock circadian regulator)
- CTNNA1 (catenin alpha 1)
- CTRB2 (chymotrypsinogen B2)
- DICER1 (dicer 1, ribonuclease III)
- DLEC1 (DLEC1 cilia and flagella associated protein)
- DOK4 (docking protein 4)
- DTNA (dystrobrevin alpha)
- DYNC1LI2 (dynein cytoplasmic 1 light intermediate chain 2)
- ENPP1 (ectonucleotide pyrophosphatase/phosphodiesterase 1)
- ERBIN (erbb2 interacting protein)
- ETF1 (eukaryotic translation termination factor 1)
- FBXO24 (F-box protein 24)
- FERMT2 (FERM domain containing kindlin 2)
- FKBP1A (FKBP prolyl isomerase 1A)
- FLAD1 (flavin adenine dinucleotide synthetase 1)
- GFRA3 (GDNF family receptor alpha 3)
- GZMK (granzyme K)
- HAVCR1 (hepatitis A virus cellular receptor 1)
- HNRNPA3 (heterogeneous nuclear ribonucleoprotein A3)
- HOOK2 (hook microtubule tethering protein 2)
- HSPG2 (heparan sulfate proteoglycan 2)
- HUNK (hormonally up-regulated Neu-associated kinase)
- HUS1 (HUS1 checkpoint clamp component)
- IFNA10 (interferon alpha 10)
- IFT81 (intraflagellar transport 81)
- IGHM (immunoglobulin heavy constant mu)
- INHBE (inhibin subunit beta E)
- IPO7 (importin 7)
- IRF5 (interferon regulatory factor 5)
- ITGA2B (integrin subunit alpha 2b)
- ITGB5 (integrin subunit beta 5)
- ITGB6 (integrin subunit beta 6)
- JUN (Jun proto-oncogene, AP-1 transcription factor subunit)
- KCND3 (potassium voltage-gated channel subfamily D member 3)
- KIF22 (kinesin family member 22)
- LMX1B (LIM homeobox transcription factor 1 beta)
- LPCAT4 (lysophosphatidylcholine acyltransferase 4)
- MEIS3P1 (Meis homeobox 3 pseudogene 1)
- MRM2 (mitochondrial rRNA methyltransferase 2)
- MT1G (metallothionein 1G)
- MTMR7 (myotubularin related protein 7)
- NOX4 (NADPH oxidase 4)
- NPAS2 (neuronal PAS domain protein 2)
- NR2F6 (nuclear receptor subfamily 2 group F member 6)
- NRSN2 (neurensin 2)
- NRTN (neurturin)
- NTRK2 (neurotrophic receptor tyrosine kinase 2)
- OGG1 (8-oxoguanine DNA glycosylase)
- OLFML2B (olfactomedin like 2B)
- OSBPL7 (oxysterol binding protein like 7)
- PIP4K2A (phosphatidylinositol-5-phosphate 4-kinase type 2 alpha)
- PLCE1 (phospholipase C epsilon 1)
- PMAIP1 (phorbol-12-myristate-13-acetate-induced protein 1)
- PMS2P3 (PMS1 homolog 2, mismatch repair system component pseudogene 3)
- PPAN (peter pan homolog)
- PPFIBP2 (PPFIB scaffold protein 2)
- PREPL (prolyl endopeptidase like)
- PRL (prolactin)
- PRPF18 (pre-mRNA processing factor 18)
- PUS7L (pseudouridine synthase 7 like)
- SEC63 (SEC63 protein translocation regulator)
- SMARCA4 (SWI/SNF related BAF chromatin remodeling complex subunit ATPase 4)
- SMC3 (structural maintenance of chromosomes 3)
- SNRPD3 (small nuclear ribonucleoprotein D3 polypeptide)
- ST8SIA3 (ST8 alpha-N-acetyl-neuraminide alpha-2,8-sialyltransferase 3)
- TAF6 (TATA-box binding protein associated factor 6)
- TCF12 (transcription factor 12)
- TJP3 (tight junction protein 3)
- TLE4 (TLE family member 4, transcriptional corepressor)
- TM4SF1 (transmembrane 4 L six family member 1)
- TMEM97 (transmembrane protein 97)
- TPI1 (triosephosphate isomerase 1)
- UBOX5 (U-box domain containing 5)
- UTP14A (UTP14A small subunit processome component)
- WDR59 (WD repeat domain 59)
- YRDC (yrdC N6-threonylcarbamoyltransferase domain containing)
- ZNF132 (zinc finger protein 132)

Down-regulated or lower (174):
EPS8, FMO2, CCDC25, FAM163A, CHD9, PLXNA1, BHLHE40, ASGR2, COPS7A, ANKRD12, HEMK1, STAT3, HOXD10, FFAR2, ZNF586, GLI2, EPRS1, AURKA, IGF2R, GPR65, CROCC, HOXD11, NUP62, CABIN1, HDAC6,
FAM53C, HEG1, ADAP2, IGHM, COIL, CHMP6, CUL4B, SGCB, CA4, SORBS3, DIAPH1, HADHA, CSHL1, ATG4A, LCOR, CDHR1, TCF3, ELK1, PMP22, FOXG1, CSNK1A1, COMT, AK2, RECK, CEP83,
COQ8A, NCKAP1, ENTREP3, APEH, PGAP4, KLK2, GPR22, ADH7, HBEGF, ADO, ATG13, ARPP19, AMACR, HSPH1, AGPAT3, SOX11, TBP, ADM, BAIAP2, FOXA2, BNIP3L, GDPD5, CHM, ICAM1, NREP,
EGFR, GRM1, CEP85, PHGDH, HRH4, CNOT4, BRD4, CRB1, FLOT1, TASOR2, GABPB1-IT1, ADD1, CHIC2, CDC42BPA, AKR1C1, CAPRIN1, RNF19A, BABAM2, MAP2K5, CREBBP, ADH5, ASGR1, CADM4, PLEKHM1, REEP4,
GAS2L1, ARHGAP44, CEACAM8, CCT8, ISG20, HLA-DPA1, AGPAT4, TIMP2, CLN3, PRDX6, CALM1, CASKIN2, RHOV, MELK, C5, SCP2, GNG11, TUBB6, BSPRY, NPBWR2, DNAJC1, CHRNA5, GNAI2, STK25, ATP6V1C1,
FRMPD4, APOE, NPEPL1, EML3, UBE3B, ALDH7A1, PTK2B, SHB, CCND3, CNN3, SYNGR3, CTSD, DHRS9, RFX5, FBXO11, CLCN3, AMDHD2, PPP1R14B, GYS1, PSMD2, CSF3, NUP98, DOP1A, CRYGC, BCR,
EGR1, DKC1, CENPC, LILRB2, LRP10, KIF5C, ACVR2B, CSF2RA, COL14A1, HDGFL3, HFE, CHRNG, HLA-DOA, HSD17B11, PTPRK, SPINK2, MUC1, EXOC3, DDIT4, RPL18, MNAT1, GNA11, FKSG49, GRIK1
